# ADRB2 knockdown 96h HT29

Organism: Homo sapiens
Source: Enrichr library L1000 Kinase and GPCR Perturbations
Set type: genes differentially expressed after knockdown, knockout, mutation or overexpression of the named gene
Resource: https://clue.io/

Up-regulated or higher (300):
HCG9, EFCC1, TEX13B, ABO, C8A, CTC1, TMSB10, PRDM16, SCAND2P, TAS2R3, IRGQ, RABAC1, SEMA3D, MKRN3, KRTAP2-4, HNF4G, MTMR8, DIS3, OR3A1, EVC, MUSK, NFRKB, RFPL2, ATG13, H2BC3,
C14ORF56, IL21, USP22, TCL6, ZSCAN32, PIK3R4, MED12, KRT84, IFNA6, PKD1L1-AS1, MATN1, SCARB1, RPS23, TRIM2, MYBPH, LOC400084, LMTK2, CYP2B6, MTRF1L, ITGB3, TEX41, CRHR2, NAG18, SOX4, POP1,
GABRQ, GPR45, DTX3, NOL10, GPR75, PHF7, CEP295, SLC15A1, TMPRSS15, AMELY, ARSD, RPS16, SPACA1, STK25, N4BP2L2-IT2, GRID2, TMUB2, CHRNB1, FRMPD4, STAG3L1, SLC24A1, FRS3, POU3F4, HR44, CDC25B,
HTR5A, OR1A2, MZF1, TNKS, PRPS1L1, CCDC134, PSG1, TAS2R14, RIPPLY3, TCP10L, HIF3A, GNG13, ACBD4, ARHGEF10, CNTN6, ZFY, RHO, CDKL3, GDF11, TACR2, FLJ11292, NCR2, ACHE, RBP3, SMG6,
TTLL5, PRSS53, PLSCR2, SIRT3, TEDAR, PCDH11X, HR, TRGV5, RRN3P1, OTUB2, NDOR1, DCAF13, GVINP1, F2RL3, TNXB, SLIT3, IFNB1, DOCK6, KIR3DX1, RNLS, GP5, HERC3, DVL2, HNRNPUL1, PDHA2,
SAA4, OR7E24, TAPT1, MAP1LC3C, CNGB1, RPS19, ABCG5, H2BC15, NOP14-AS1, OR52A1, SORBS3, ZNF614, SGSM2, HCG26, NDUFAF5, LDLRAD4, SLC1A4, CDK5R1, FBXW10B, CEACAM3, ZBTB39, PSG11, CACFD1, GOLGA2P5, GRIP2,
MYO3A, POMT2, AMELX, TULP1, CST8, DIAPH2-AS1, MTNR1B, PLA2G3, ZNF419, GAST, CYSLTR2, LOC80054, P2RX3, DLGAP1, FRMD1, SRPK3, AKAP5, CCR6, KIAA0087, DMAC2, B3GNT4, H2AP, ADRA1A, ASB4, CFAP74,
TACR1, DNAAF8, KIF17, TNP2, LOC100131298, NOX3, SYT2, GABARAP, B4GALNT1, VENTXP1, MLN, GADD45A, C3orf36, UBE2C, PLA2G2F, SYNGR4, SLC22A14, POU3F3, VPS13B, ZIC4, HGC6.3, CDKL5, HEBP1, TAAR5, COL19A1,
E2F2, MAPK8IP3, NKX3-2, RPS24, SAXO6, NPAT, PDZD7, ZNF280B, PRDM9, IKZF1, KIAA1654, GRIP1, ELOA2, DOC2B, KDM6B, SLC5A5, CRYGA, PDE12, FUZ, MMP1, CCKAR, CYP2U1, OCM2, MNX1, PRY,
TSPY1, SDK2, RGS12, EPHB2, FUT7, INO80D, BTN2A2, GPR50, KLF17P1, GNL3LP1, HOXA5, PAFAH1B3, COQ8B, CCDC7, NPVF, DPY19L2P2, HFE, ERC2-IT1, THPO, FFAR3, SLC35B1, EDEM1, PAX7, LOC100507164, HAUS5,
CCDC40, IGF2BP2, LOC100131532, GLP1R, CCR8, OCRL, FETUB, PDE6A, TPT1, IL5, LY6G6E, IGLV6-57, WSCD2, TMEM212, MASP2, HPSE2, ZNF154, AFG2B, MTHFR, ATP2B3, WDTC1, FZD9, EPOR, HTR7, DPF3,
HOXD12, CACNA1S, HOXD9, LOC57399, STMN1, PLSCR3, COPS7A, P2RX2, LOC282997, TBX6, TSSK2, TACR3, INPP4B, L3MBTL1, PVT1, HEMK1, OR7C1, PGAP2, POU6F1, LOC100508797, TBC1D2B, CACNG2, DDR1-DT, OR5I1, AKR1D1

Down-regulated or lower (300):
AARSD1, ABCB8, ACOX1, ACTA2, ACVR1B, ADAM2, ADAM8, ADGRB3, ADPRH, AGFG1, AIF1, AKIRIN2-AS1, ALPL, ANKS1B, AQP4, ARFGEF2, ARFRP1, ARHGAP26, ARSB, ATP6V0A2, ATP6V1B1, ATXN7L1, AURKA, B3GALT1, BLVRA,
BTD, C11orf24, C16orf95, C22orf31, CABP5, CANT1, CARD10, CASC3, CCDC70, CCIN, CCL1, CD300C, CD320, CDCA8, CDH20, CENPT, CEP41, CFAP46, CHRNB3, CHRNE, CHTOP, CLCNKB, CMKLR2, CNGA3, CPLX2,
CPNE3, CSE1L, CSRP1, CSTF1, CUL4A, CUL5, CYBB, CYP20A1, CYREN, CYTH3, DAP3, DCAF17, DCAKD, DDX28, DDX31, DEDD, DHRS7, DICER1, DIDO1, DNAJC6, DPY19L1P1, DRD4, DUS2, DUSP6, DUX4L8,
DYNC1LI2, DYNLT3, DYRK1A, EFCAB14, EGF, EIF2B5, EIF4EBP2, ENOPH1, ENTPD7, EPCIP, EPHA5, EYA3, FAM204A, FASLG, FBXO21, FCGR1A, FFAR2, FGF1, FGF23, FH, FIRRM, FKRP, FN3K, GABRB3, GALR1,
GAN, GARNL3, GDAP2, GDPD2, GIPR, GK3, GLP2R, GOSR2, GPR135, GPR25, GRIK2, GRK4, GTPBP8, H1-6, HEATR3, HRH4, HS6ST1, HSPA8, HUS1, ICMT, IFIH1, IL10, IL12A, IL5RA, ING1,
ING2, INVS, ISG20L2, ITSN1, JAK2, KDM4D, KLHL12, KLHL20, KLHL26, KLK15, KNL1, KRT33B, LAMA1, LFNG, LHX5, LIG3, LIM2, LINC01587, LPO, LRRC36, LRRC37BP1, LRRC42, LSM5, MAP1A, MAP3K1,
MARCO, MCM5, MED8, METTL13, MIA2, MINDY2, MKS1, MRPL20, MTR, MTSS2, NAA10, NEUROG3, NFKB2, NPHP1, NPHP4, NPHS1, NPY2R, NR2F6, NRF1, NSDHL, NTN3, NUCB2, OR7A10, OR7A17, P2RY1,
PAK6, PARP1, PARVB, PCYT1A, PDHX, PIAS2, PIK3C3, PLA2R1, PLAA, PLEKHH3, PPP1R2C, PPP2R1B, PPP2R5A, PRDM8, PRG3, PRICKLE3, PRKAA2, PRM2, PRPF3, PSMA7, PSMB10, PSME3IP1, PTAFR, PTPN4, PTPRS,
PUM3, PURG, PXMP2, RAD51D, RAN, RAP2A, RBM28, RBM34, REST, RHEB, RNF185, RPL19, RPL21, RPL23A, RPL23AP32, RPL27, RPL32, RPL7A, RPL9, RPLP0, RPLP1, RPS10, RPS13, RPS14, RPS15,
RPS15A, RPS18, RPS27, RPS3A, RPS4X, RRP12, SAFB, SART3, SBSPON, SELPLG, SETD4, SHH, SLC12A3, SLC17A1, SLC22A6, SLC22A8, SLC30A4, SMAD2, SMIM2, SMR3A, SNX4, SOCS3, SPIN2A, SRC, SRPX2,
SSH1, SSTR1, SSX7, STS, STX17, STXBP6, SUZ12, TADA2A, TAF1A, TAF4, TAS2R16, TBR1, TCP11L1, TEX11, THAP11, TMEM97, TNFSF11, TRAF1, TRAF6, TRAIP, TRAP1, TRAV8-3, TRIM44, TRPV5, TUBGCP5,
TXNRD3, UBE2D4, UFL1, UPF1, URB1, VAC14, VAV1, VCX2, VDAC3, VGLL3, VNN3P, WDR25, WDR4, XIAP, YIF1B, YTHDF1, ZBTB43, ZBTB6, ZFP36, ZNF276, ZNF343, ZNF391, ZNF484, ZSWIM1, ZW10
